Organism: Homo sapiens
Source: Harmonizome dataset CMAP Signatures of Differentially Expressed Genes for Small Molecules
Set type: small molecule perturbation
Association: gene-small molecule associations by differential expression of gene following small molecule perturbation
Measurement: gene expression by microarray

Increased expression (98):
- KLK5 (kallikrein related peptidase 5)
- SNAPC5 (small nuclear RNA activating complex polypeptide 5)
- TRAF1 (TNF receptor associated factor 1)
- GOSR2 (golgi SNAP receptor complex member 2)
- SEC24A (SEC24 homolog A, COPII component)
- FAM168A (family with sequence similarity 168 member A)
- NIPBL (NIPBL cohesin loading factor)
- HOXA10 (homeobox A10)
- ETAA1 (ETAA1 activator of ATR kinase)
- BCAP29 (B cell receptor associated protein 29)
- ZNF254 (zinc finger protein 254)
- PLCD1 (phospholipase C delta 1)
- SLC30A5 (solute carrier family 30 member 5)
- ZNF609 (zinc finger protein 609)
- SEMA3F (semaphorin 3F)
- SMUG1 (single-strand-selective monofunctional uracil-DNA glycosylase 1)
- TCF3 (transcription factor 3)
- LAIR2 (leukocyte associated immunoglobulin like receptor 2)
- GPC1 (glypican 1)
- TLR8 (toll like receptor 8)
- GNL3LP1 (G protein nucleolar 3 like pseudogene 1)
- CDC37L1 (cell division cycle 37 like 1, HSP90 cochaperone)
- TOP3A (DNA topoisomerase III alpha)
- LINC00260 (long independently transcribed non-coding RNA 260)
- SS18 (SS18 subunit of BAF chromatin remodeling complex)
- SDC2 (syndecan 2)
- SETDB1 (SET domain bifurcated histone lysine methyltransferase 1)
- FAM3A (FAM3 metabolism regulating signaling molecule A)
- PPARD (peroxisome proliferator activated receptor delta)
- VNN2 (vanin 2)
- MCTP2 (multiple C2 and transmembrane domain containing 2)
- TBC1D30 (TBC1 domain family member 30)
- BAHCC1 (BAH domain and coiled-coil containing 1)
- KCNS1 (potassium voltage-gated channel modifier subfamily S member 1)
- CEL (carboxyl ester lipase)
- MST1 (macrophage stimulating 1)
- HNRNPL (heterogeneous nuclear ribonucleoprotein L)
- SGCB (sarcoglycan beta)
- ATF6B (activating transcription factor 6 beta)
- ATG16L1 (autophagy related 16 like 1)
- SMOX (spermine oxidase)
- RETREG1 (reticulophagy regulator 1)
- RPAP2 (RNA polymerase II associated protein 2)
- FANCF (FA complementation group F)
- MON2 (MON2 regulator of endosome-to-Golgi trafficking)
- GABPB1 (GA binding protein transcription factor subunit beta 1)
- GRIP2 (glutamate receptor interacting protein 2)
- PLK4 (polo like kinase 4)
- VEGFA (vascular endothelial growth factor A)
- GAMT (guanidinoacetate N-methyltransferase)
- FGF2 (fibroblast growth factor 2)
- APOE (apolipoprotein E)
- TUFT1 (tuftelin 1)
- PCNX1 (pecanex 1)
- TNFRSF10D (TNF receptor superfamily member 10d)
- CLCN5 (Cl-/H+ antiporter 5)
- SIGLEC6 (sialic acid binding Ig like lectin 6)
- PECR (peroxisomal trans-2-enoyl-CoA reductase)
- HAB1
- SIPA1 (signal-induced proliferation-associated 1)
- IKZF5 (IKAROS family zinc finger 5)
- JPT2 (Jupiter microtubule associated homolog 2)
- RAB13 (RAB13, member RAS oncogene family)
- MYOZ1 (myozenin 1)
- TRMT61A (tRNA methyltransferase 61A)
- DYM (dymeclin)
- CARF (calcium responsive transcription factor)
- LDAF1 (lipid droplet assembly factor 1)
- EFEMP2 (EGF-like fibulin extracellular matrix protein 2)
- ZBED8 (zinc finger BED-type containing 8)
- EPS8L1 (EPS8 signaling adaptor L1)
- ZNF43 (zinc finger protein 43)
- RIPOR1 (RHO family interacting cell polarization regulator 1)
- GPR19 (G protein-coupled receptor 19)
- PPFIBP2 (PPFIB scaffold protein 2)
- PGAP2 (post-GPI attachment to proteins 2)
- APBB2 (amyloid beta precursor protein binding family B member 2)
- ZMYM2 (zinc finger MYM-type containing 2)
- CES3 (carboxylesterase 3)
- RAB6A (RAB6A, member RAS oncogene family)
- TSC22D4 (TSC22 domain family member 4)
- CASP2 (caspase 2)
- HROB (homologous recombination factor with OB-fold)
- NDST1 (N-deacetylase and N-sulfotransferase 1)
- AAK1 (AP2 associated kinase 1)
- FUT8 (fucosyltransferase 8)
- ARHGEF10L (Rho guanine nucleotide exchange factor 10 like)
- TSPAN2 (tetraspanin 2)
- MAPK8 (mitogen-activated protein kinase 8)
- SLCO4C1 (solute carrier organic anion transporter family member 4C1)
- ZNF783 (zinc finger protein 783)
- VCX2 (variable charge X-linked 2)
- DHRS11 (dehydrogenase/reductase 11)
- ZNF215 (zinc finger protein 215)
- SLC48A1 (solute carrier family 48 member 1)
- PLSCR3 (phospholipid scramblase 3)
- MAP3K14 (mitogen-activated protein kinase kinase kinase 14)
- RAB11FIP5 (RAB11 family interacting protein 5)

Decreased expression (99):
ACTR3B, AHDC1, ANKFY1, AP4M1, APOLD1, ATG9A, BRD9, BSCL2, CBX4, CBX7, CENPC, CHMP1A, CHST2, CIC, CNP, CTPS2, CTSD, CYBA, EMC9, ENTPD6, EPHB6, ERCC6L, FAM114A1, FAM86B1, GGTLC1,
GJA1, GRWD1, GSDME, GSTCD, GSTM3, GTPBP3, H1-4, H2BC9, H4C11, HAGH, HOOK2, IL4R, IRX5, KIAA0894, L2HGDH, LHFPL6, LIG4, LRRK1, MATK, MGMT, MRPL28, MXD3, NACA4P, NMB, NME6,
NR1H2, NR1H3, NTHL1, NTSR1, NUBPL, ODF2, PARG, PCOLCE2, PCYT2, PDLIM2, PGPEP1, PIEZO1, POLM, POLR3D, POLR3F, RNF141, RNF19A, RNPEPL1, SALL2, SDF2L1, SIDT1, SLC25A10, SLC39A4, STIM1, STK25,
STX5, SYNJ2BP, TAOK1, TBC1D17, TINF2, TKFC, TM7SF3, TMEM209, TMEM254, TOLLIP, TRAPPC14, TRIM25, TSPAN14, TSPOAP1, TUBA3C, UNKL, VIPAS39, VPS11, WDR46, XPC, ZFAND3, ZNF232, ZNF551, ZW10

Gene set: N-acetylmuramic acid-1326
